# LJP006 HME1 24H-PD-0325901-10

Organism: Homo sapiens
Source: Enrichr library LINCS L1000 Chem Pert
Set type: genes differentially expressed after treatment with a drug or compound
Resource: https://clue.io/

Up-regulated or higher (94):
ABCG2, ABHD4, ACKR3, ACTA2, ACTG2, ADH1C, ALDH1A1, ALDH2, AOC1, APCS, AQP3, ATF3, ATP1B1, BCL11A, BTG2, CELF2, CLU, CNN1, COL1A1, COL1A2, COL3A1, CYB5R1, DENND2D, DLK1, EPHX1,
FCGBP, FHL1, GATA6, GATM, GNAI1, GPM6A, GPNMB, HBB, HMOX1, HRG, HSPB1, HSPB8, ID3, ID4, IDS, IFI27, IGFBP3, IL15, KLF4, LMOD1, MAOB, MAP1A, MATN2, MLLT11, MYH11,
MYL9, NEFL, NEFM, NFKBIA, NUPR1, OSR2, PAPSS2, PCP4, PDCD4, PDGFD, PID1, PIK3C2B, PKP2, PLBD1, PLXNB2, RASSF2, RBP1, S100A7, SCGB2A1, SELENBP1, SEMA3C, SERPINA5, SH3BGRL, SNAP25, SSBP2,
SST, STAT3, STMN2, SULT1A1, SYBU, SYNPO, TAGLN, TNFSF10, TOX, TPD52L1, TPM2, TPST2, TSC22D3, VAV3, VNN1, XK, YPEL5, ZMAT3, ZMIZ1

Down-regulated or lower (79):
- TNC (tenascin C)
- HSPA8 (heat shock protein family A (Hsp70) member 8)
- PNP (purine nucleoside phosphorylase)
- G0S2 (G0/G1 switch 2)
- PLAU (plasminogen activator, urokinase)
- EZH2 (enhancer of zeste 2 polycomb repressive complex 2 subunit)
- MAP4K4 (mitogen-activated protein kinase kinase kinase kinase 4)
- NRP1 (neuropilin 1)
- LAMB1 (laminin subunit beta 1)
- AURKA (aurora kinase A)
- LBR (lamin B receptor)
- MTF2 (metal response element binding transcription factor 2)
- COTL1 (coactosin like F-actin binding protein 1)
- TGM2 (transglutaminase 2)
- DNAJC9 (DnaJ heat shock protein family (Hsp40) member C9)
- BIRC5 (baculoviral IAP repeat containing 5)
- CKS2 (CDC28 protein kinase regulatory subunit 2)
- LSM5 (LSM5 homolog, U6 small nuclear RNA and mRNA degradation associated)
- GDF15 (growth differentiation factor 15)
- PDE4B (phosphodiesterase 4B)
- RRM2 (ribonucleotide reductase regulatory subunit M2)
- EPHA2 (EPH receptor A2)
- RAC2 (Rac family small GTPase 2)
- SLBP (stem-loop histone mRNA binding protein)
- PMP22 (peripheral myelin protein 22)
- EIF4EBP1 (eukaryotic translation initiation factor 4E binding protein 1)
- TSPAN4 (tetraspanin 4)
- PHLDA1 (pleckstrin homology like domain family A member 1)
- UAP1 (UDP-N-acetylglucosamine pyrophosphorylase 1)
- SFRP1 (secreted frizzled related protein 1)
- KRT7 (keratin 7)
- DUSP5 (dual specificity phosphatase 5)
- DKK1 (dickkopf Wnt signaling pathway inhibitor 1)
- SLC16A3 (solute carrier family 16 member 3)
- IER3 (immediate early response 3)
- DOCK4 (dedicator of cytokinesis 4)
- CDC42 (cell division cycle 42)
- SNX10 (sorting nexin 10)
- MCM2 (minichromosome maintenance complex component 2)
- CKS1B (CDC28 protein kinase regulatory subunit 1B)
- CXCL9 (C-X-C motif chemokine ligand 9)
- TNFAIP6 (TNF alpha induced protein 6)
- SLC20A1 (solute carrier family 20 member 1)
- PARP2 (poly(ADP-ribose) polymerase 2)
- TCN1 (transcobalamin 1)
- FOSL1 (FOS like 1, AP-1 transcription factor subunit)
- CDK1 (cyclin dependent kinase 1)
- ETV1 (ETS variant transcription factor 1)
- PLK1 (polo like kinase 1)
- PCLAF (PCNA clamp associated factor)
- MRPS16 (mitochondrial ribosomal protein S16)
- UBE2S (ubiquitin conjugating enzyme E2 S)
- PCNA (proliferating cell nuclear antigen)
- UPP1 (uridine phosphorylase 1)
- PLAT (plasminogen activator, tissue type)
- TOP1 (DNA topoisomerase I)
- FEN1 (flap structure-specific endonuclease 1)
- HACD3 (3-hydroxyacyl-CoA dehydratase 3)
- ITGB5 (integrin subunit beta 5)
- ANXA3 (annexin A3)
- DUSP6 (dual specificity phosphatase 6)
- TM4SF1 (transmembrane 4 L six family member 1)
- TYMS (thymidylate synthetase)
- MMP1 (matrix metallopeptidase 1)
- ASPH (aspartate beta-hydroxylase)
- HSPD1 (heat shock protein family D (Hsp60) member 1)
- SLC6A14 (solute carrier family 6 member 14)
- MCM3 (minichromosome maintenance complex component 3)
- UBE2C (ubiquitin conjugating enzyme E2 C)
- ZWINT (ZW10 interacting kinetochore protein)
- VCAN (versican)
- EMG1 (EMG1 N1-specific pseudouridine methyltransferase)
- TMEM158 (transmembrane protein 158)
- TOP2A (DNA topoisomerase II alpha)
- CSE1L (chromosome segregation 1 like)
- ABL1 (ABL proto-oncogene 1, non-receptor tyrosine kinase)
- NFIB (nuclear factor I B)
- HMGA1 (high mobility group AT-hook 1)
- ARHGAP29 (Rho GTPase activating protein 29)
